Gene list: Amyotrophic Lateral Sclerosis Markers In Human Cervical Cord GSE26927
Species: Mus musculus
Database: Enrichr library HDSigDB Mouse 2021
Study: GSE26927
Set type: gene signatures collected for Huntington's disease research
Resource: https://www.hdinhd.org/

Genes (488):
Abat, Abcg1, Abhd12, Acot10, Acox3, Actn1, Acy3, Adam28, Adam9, Adamts9, Adamtsl3, Adcy3, Adgrg1, Adpgk, Ahcyl2, Ahdc1, Ahsp, Aire, Ajap1, Aldh1a2, Alg11, Alg9, Angptl6, Ankrd46, Anxa11,
Apba2, Apoc1, Apoc4, Aqp1, Aqp9, Arfgap1, Arhgap24, Arpin, Atp1a2, Atpaf1, Atpsckmt, B3galnt2, Batf3, Bbs10, Bccip, Bcl6, Bdp1, Bmf, Bnip3, Brd4, Brd7, Brk1, Brpf3, C5ar1, Cacng6,
Calcoco1, Capn5, Casp4, Cast, Casz1, Ccdc121rt2, Ccdc32, Ccdc9b, Ccl2, Ccn3, Ccnd2, Cct4, Cct5, Cd2, Cd226, Cd247, Cd300ld4, Cd300lf, Cd3g, Cd48, Cd72, Cd93, Cdc50b, Cdcp1, Cdip1,
Cdk2, Cdkn1a, Cdrt4, Cenps, Ch25h, Chit1, Chrd, Cipc, Cish, Cldn10, Cldn9, Cldnd2, Clec11a, Cntfr, Cog4, Col20a1, Col4a1, Col4a2, Col9a1, Comt, Cox11, Cox20, Cpq, Cpsf4, Cracdl,
Creb3l2, Cript, Crtac1, Csf3r, Csnk1d, Cstf2t, Ctdspl, Ctsl, Cxcl16, Cxcl3, Cyp26b1, Cyp2u1, Cyp39a1, Dad1, Dclre1a, Dcstamp, Ddx17, Ddx5, Defa31, Dennd2d, Dhx58, Diaph1, Dixdc1, Dmrt2, Dnajc5b,
Dsel, Dut, Dynll1, Dynlrb1, Ech1, Edem1, Ednra, Eftud2, Eid1, Eif2a, Eif4a1, Emilin3, Enpep, Epg5, Epor, Erbb3, Ergic1, Etnppl, Etv6, Ext2, Fam180a, Fam20c, Fam50b, Fbp1, Fbxl20,
Fcer1g, Fcgr2b, Fes, Fhl3, Flot2, Fmc1, Fndc3b, Fpr-rs7, Fpr1, Fpr3, Fstl1, Fuca1, Fxyd1, Fzd9, Gab1, Gabarapl2, Gas1, Gatad1, Gatm, Gbp2b, Gjb2, Glipr2, Gne, Gnl2, Gpcpd1,
Gpm6b, Gpnmb, Gpr137b, Gpr142, Gsn, Gsr, Gykl1, H2bc12, H2bc14, H2bc15, H2bc21, H2bc6, Hcar1, Heatr3, Helz2, Hes5, Hexb, Hexim2, Hibch, Hif1a, Hikeshi, Hoxb2, Hoxd4, Hr, Hsd17b6,
Hspa1a, Hspa1b, Ifi30, Ifnar2, Ifngr2, Igf2bp2, Igfbp4, Il15, Il17rb, Il18rap, Il20ra, Il2rb, Ip6k2, Ipo5, Isoc1, Itga3, Itk, Itprip, Ivns1abp, Jph2, Kbtbd3, Kcnk12, Kctd20, Klhl3, Klhl6,
Kmt5b, Lacc1, Lcp2, Ldlrad4, Lhpp, Lilra5, Lin7c, Lmo3, Lpar1, Lrch2, Lrp4, Lrrn1, Ly6g5c, Ly9, Lyrm2, Mafb, Magt1, Malt1, Map3k7cl, Mapda, Med15, Mef2a, Mertk, Mettl4, Mff,
Mgat4a, Mgp, Midn, Mlycd, Morc4, Mpp1, Mras, Mrpl18, Mrpl27, Mrpl39, Mrpl48, Msr1, Mtarc1, Mx2, Mxi1, Mybpc1, Mybph, Myo1g, Nabp1, Naca, Napepld, Ncam2, Ncf2, Ndufa6, Ndufb3,
Nek3, Nek6, Nfic, Nkd2, Nlgn3, Nod1, Nr1h2, Nr2c2, Nsmaf, Nufip2, Nwd1, Olig2, Olr1, Oscar, Oxnad1, P3h1, Pag1, Paip2, Parvg, Pcbd1, Pcdh20, Pcdh9, Pcmtd2, Pde3b, Pdgfra,
Pdpn, Pdzd2, Pdzrn4, Pgrmc2, Phactr2, Phf6, Phpt1, Phyhipl, Pi15, Pigf, Pigl, Pih1d1, Pin4, Pkd2l1, Pla2g7, Plau, Plaur, Pld5, Plekho2, Plin1, Plk3, Plpp3, Pmepa1, Pmm2, Pnkd,
Pnmt, Polr2l, Polr3b, Pon2, Pop5, Pou3f2, Ppa1, Pparg, Ppig, Ppm1d, Ppp1r3c, Ppp4r3a, Prdm1, Prdx2, Prss23, Prxl2c, Psma2, Psmb8, Psme3ip1, Ptbp3, Ptgdr, Ptpn1, Ptprc, Ptprk, Rab20,
Rad23a, Rad51c, Ralgapb, Ralgps2, Rbm15b, Rbm4b, Rbpj, Rergl, Rftn2, Rfx4, Rgcc, Rida, Rilpl2, Rnd2, Rnf149, Rpl28, Rpp25l, Rprd1a, Rps21, Rsbn1l, Rtl6, Runx3, Rwdd3, S100a3, Sall3,
Sap130, Scara3, Scin, Scp2, Sec31a, Serpinb8, Sertad4, Sf1, Sgcb, Sgce, Sh2d2a, Shc1, Shc4, Shmt1, Shroom2, Slc11a1, Slc17a9, Slc1a2, Slc1a5, Slc25a48, Slc27a5, Slc31a1, Slc37a2, Slc39a1, Slc46a3,
Slc47a1, Slc4a7, Slc6a1, Slc8b1, Snx15, Sowaha, Sox21, Sp2, Spata13, Spcs3, Sppl2a, Spty2d1, Srebf1, St3gal1, St8sia4, Stat5a, Stimate, Stmn1, Stx11, Susd1, Susd6, Swap70, Sytl3, Taok1, Tars2,
Tasor, Tbc1d20, Tbc1d8, Tbck, Tcaim, Tfdp1, Tgfbi, Thap2, Thra, Thyn1, Timm21, Timp1, Tktl1, Tlr2, Tm6sf1, Tm7sf2, Tmem100, Tmem121, Tmem156, Tmem248, Tmod3, Tnfaip2, Tnfrsf1a, Tnfrsf1b, Tnfsf13b,
Tpd52, Tpm4, Traf5, Trim13, Trim38, Tsc1, Tubb3, Tymp, Ubb, Ubc, Ube2l3, Ugcg, Uggt1, Uqcr10, Uqcr11, Use1, Vasn, Vasp, Vgf, Vipas39, Vipr2, Vkorc1l1, Vma12, Vps72, Wasf3,
Washc5, Wdcp, Wdfy3, Wdr35, Wnk1, Wrn, Ybx3, Ypel1, Ythdc1, Ythdf1, Zc3h14, Zfp3, Zyx
